Gene list: PHTF2
Organism: Homo sapiens
Source: Harmonizome dataset CM4AI KOLF21J CRISPRi Gene Perturbation Atlas
Set type: gene perturbation
Association: gene-gene perturbation associations by differential expression of gene A following perturbation of gene B
Measurement: gene expression by RNA-seq
putative homeodomain transcription factor 2.  (NCBI Entrez Gene Database, 57157)

Increased expression (239):
H3-7, ADO, APOL1, TRIM77, GDF6, RSPH6A, MUC1, GUCY2F, GCKR, CRYBA1, VWA7, ENPP6, SIDT1, PLAAT4, ANGPTL3, PGBDF, COL20A1, ST6GALNAC2, NRSN1, DHRS9, LGALS14, PEAR1, PCDHGB3, TNFSF15, WNT3A,
SLC6A3, MS4A4A, SLC26A1, SDR9C7, BSND, ZNF257, HCRTR1, PON1, EPB42, GJB1, DCST1, SMCO1, CHRNB3, RHOJ, HMX1, MYO1G, CORO6, ASB12, TRUB2, PARD6B, OR51T1, SPNS2, UBA7, GNAT1, CPB2,
UCP3, TKTL1, ASCL3, TERB2, DOK2, MYL10, SPMAP2L, SELL, ZNF705D, HTR3C, LRRN4CL, LTB, CEP85, OR1C1, SPRR2E, TCIM, GUCY1A1, DERPC, H3-5, ERVW-1, PLG, KY, CXCL13, WDR93, GPR132,
PCDHA2, FOXD1, LIPM, FPR1, SLC22A14, P2RY6, GPR4, CST11, PCDHA8, PTPRH, DAO, TIMD4, C9, C7orf57, TACR2, NPFF, LSP1, TBX3, NHLRC4, NAPSA, LCNL1, COL6A5, NTSR1, SVOP, TBC1D26,
SYNGR4, ANKRD33, NOBOX, PSG3, CD27, LENEP, NUTM2B, PTGIR, RELT, TOPAZ1, PRSS57, PDCD1, OR56A3, PRR35, OCM, BTNL8, AKR1B10, GLYATL3, NACA2, NUPR1, AQP8, OR9A2, CRYBB3, GNG8, NTN5,
NANOGNB, ALDH3A1, KCNA2, MGP, EOMES, TRIM29, SNX31, VWA3B, CCNO, CFI, ST18, SPNS3, ENTPD3, CCL17, APBB1IP, POPDC2, RNF225, GALNT15, DGCR6, C2orf66, GH1, GOLGA6D, CHRM1, CHRNA6, RERGL,
ADAP1, TPSB2, TRADD, KCNJ15, CPSF4L, RAB6C, BTBD7, ELOC, MGARP, NACAD, C3orf52, GRIA3, RETREG2, SEL1L2, TFIP11, PPP1R35, WDR54, KCND1, OLFML2B, NEURL1B, PTBP2, OR2AG2, SHPRH, IFT70B, GJA1,
SND1, RAB25, TIPARP, FAM217B, TFCP2L1, RMC1, ERAS, GGA3, DHX33, STK4, IPO7, WDR25, VANGL2, TMEM45A, TMED8, MCCC2, LRRC37A2, PACSIN1, ANKRD35, GAD1, B9D2, VRK2, HRK, SLC35B2, VPS35,
CYC1, FAM135A, C16orf95, MORN1, CHAF1B, ESRP2, PI15, GNS, ZNF718, RLN2, CLDN19, S100A13, NCDN, SELENOI, THOC5, PACSIN3, SRSF5, MIDEAS, FMO5, RAB42, KIN, SURF2, CYP4Z1, TAF15, MTRF1L,
SLCO5A1, POTEJ, PCDHGA7, CYP3A7, SHISA8, WNT4, C17orf107, TOR1AIP1, TUBB1, FKBP4, C16orf86, STX5, ASB18, SRRM3

Decreased expression (129):
- LRRIQ4 (leucine rich repeats and IQ motif containing 4)
- HSF5 (heat shock transcription factor 5)
- GIP (gastric inhibitory polypeptide)
- ALPK2 (alpha kinase 2)
- PRDM6 (PR/SET domain 6)
- CATSPERD (catsper channel auxiliary subunit delta)
- AKR1D1 (aldo-keto reductase family 1 member D1)
- PAQR6 (progestin and adipoQ receptor family member 6)
- C1QL3 (complement C1q like 3)
- MTMR11 (myotubularin related protein 11)
- RAB40A (RAB40A, member RAS oncogene family)
- ABHD15 (abhydrolase domain containing 15)
- MBLAC1 (metallo-beta-lactamase domain containing 1)
- PCDHA3 (protocadherin alpha 3)
- BNIPL (BCL2 interacting protein like)
- EFEMP2 (EGF-like fibulin extracellular matrix protein 2)
- LANCL3 (LanC like family member 3)
- DPPA3 (developmental pluripotency associated 3)
- PAX5 (paired box 5)
- SPX (spexin hormone)
- RTN4RL1 (reticulon 4 receptor like 1)
- NOS2 (nitric oxide synthase 2)
- SLC16A11 (solute carrier family 16 member 11)
- CLCNKA (chloride voltage-gated channel Ka)
- PDZD9 (PDZ domain containing 9)
- VN1R1 (vomeronasal 1 receptor 1)
- CRACD (capping protein inhibiting regulator of actin dynamics)
- CCDC71 (coiled-coil domain containing 71)
- EIF5B (eukaryotic translation initiation factor 5B)
- NPM2 (nucleophosmin/nucleoplasmin 2)
- GRAMD2A (GRAM domain containing 2A)
- MINDY4B (MINDY family member 4B)
- SPAAR (small regulatory polypeptide of amino acid response)
- ADGRG3 (adhesion G protein-coupled receptor G3)
- MFAP4 (microfibril associated protein 4)
- TMEM40 (transmembrane protein 40)
- LYG2 (lysozyme g2)
- OLFML1 (olfactomedin like 1)
- IL16 (interleukin 16)
- PTGER3 (prostaglandin E receptor 3)
- SFRP5 (secreted frizzled related protein 5)
- VSTM2L (V-set and transmembrane domain containing 2 like)
- SPHKAP (SPHK1 interactor, AKAP domain containing)
- CTSF (cathepsin F)
- GCNT7 (glucosaminyl (N-acetyl) transferase family member 7)
- PHTF2 (putative homeodomain transcription factor 2)
- LCP1 (lymphocyte cytosolic protein 1)
- EMC9 (ER membrane protein complex subunit 9)
- DHRS11 (dehydrogenase/reductase 11)
- TTF1 (transcription termination factor 1)
- SLCO3A1 (solute carrier organic anion transporter family member 3A1)
- CNBP (CCHC-type zinc finger nucleic acid binding protein)
- RPL14 (ribosomal protein L14)
- INTS11 (integrator complex subunit 11)
- TOR4A (torsin family 4 member A)
- HNRNPA1L2 (heterogeneous nuclear ribonucleoprotein A1 like 2)
- DGLUCY (D-glutamate cyclase)
- CYP27C1 (cytochrome P450 family 27 subfamily C member 1)
- CNST (consortin, connexin sorting protein)
- CCDC181 (coiled-coil domain containing 181)
- USH1C (USH1 protein network component harmonin)
- CPM (carboxypeptidase M)
- PCDHA5 (protocadherin alpha 5)
- RAI2 (retinoic acid induced 2)
- PAH (phenylalanine hydroxylase)
- MMAA (metabolism of cobalamin associated A)
- TARS1 (threonyl-tRNA synthetase 1)
- CAPN6 (calpain 6)
- GALK2 (galactokinase 2)
- ADGRL1 (adhesion G protein-coupled receptor L1)
- TMEM108 (transmembrane protein 108)
- HAUS5 (HAUS augmin like complex subunit 5)
- RNF6 (ring finger protein 6)
- CCDC172 (coiled-coil domain containing 172)
- PPM1K (protein phosphatase, Mg2+/Mn2+ dependent 1K)
- DIO2 (iodothyronine deiodinase 2)
- ST3GAL6 (ST3 beta-galactoside alpha-2,3-sialyltransferase 6)
- SASH1 (SAM and SH3 domain containing 1)
- TRPS1 (transcriptional repressor GATA binding 1)
- CCDC178 (coiled-coil domain containing 178)
- RGS22 (regulator of G protein signaling 22)
- VCL (vinculin)
- ADH4 (alcohol dehydrogenase 4 (class II), pi polypeptide)
- OXLD1 (oxidoreductase like domain containing 1)
- CCDC57 (coiled-coil domain containing 57)
- COA7 (cytochrome c oxidase assembly factor 7)
- TULP1 (TUB like protein 1)
- TSHR (thyroid stimulating hormone receptor)
- SPTB (spectrin beta, erythrocytic)
- TAS2R30 (taste 2 receptor member 30)
- GLIPR1 (GLI pathogenesis related 1)
- H4C13 (H4 clustered histone 13)
- SLC75A1 (solute carrier family 75 member 1)
- ARSL (arylsulfatase L)
- PHC3 (polyhomeotic homolog 3)
- THAP10 (THAP domain containing 10)
- CCDC177 (coiled-coil domain containing 177)
- SERF2 (small EDRK-rich factor 2)
- NIBAN3 (niban apoptosis regulator 3)
- ENO4 (enolase 4)
- AATF (apoptosis antagonizing transcription factor)
- SLC25A17 (solute carrier family 25 member 17)
- RNF144A (ring finger protein 144A)
- PABIR3 (PABIR family member 3)
- NUP153 (nucleoporin 153)
- PLPPR3 (phospholipid phosphatase related 3)
- SLC35A3 (solute carrier family 35 member A3)
- PKP4 (plakophilin 4)
- UBN2 (ubinuclein 2)
- ARV1 (ARV1 fatty acid homeostasis modulator)
- HDAC1 (histone deacetylase 1)
- BTN3A1 (butyrophilin subfamily 3 member A1)
- DDIT4L (DNA damage inducible transcript 4 like)
- STAT1 (signal transducer and activator of transcription 1)
- LRP1 (LDL receptor related protein 1)
- CD79B (CD79b molecule)
- MYO3B (myosin IIIB)
- NBPF8 (NBPF member 8)
- HMGN4 (high mobility group nucleosomal binding domain 4)
- EEFSEC (eukaryotic elongation factor, selenocysteine-tRNA specific)
- FERRY3 (FERRY endosomal RAB5 effector complex subunit 3)
- ZBTB14 (zinc finger and BTB domain containing 14)
- FNDC5 (fibronectin type III domain containing 5)
- PRICKLE3 (prickle planar cell polarity protein 3)
- RABGGTA (Rab geranylgeranyltransferase subunit alpha)
- SLC1A1 (solute carrier family 1 member 1)
- PHF7 (PHD finger protein 7)
- NDUFAF8 (NADH:ubiquinone oxidoreductase complex assembly factor 8)
- GARRE1 (granule associated Rac and RHOG effector 1)
